# Lasalocid

Organism: Homo sapiens
Source: Enrichr library LINCS L1000 Chem Pert Consensus Sigs
Set type: genes differentially expressed after treatment with a drug or compound
Resource: https://maayanlab.cloud/sigcom-lincs/#/Download

Up-regulated or higher (239):
CHI3L1, TRIB3, TFF3, GSTT1, YBX3, ZNF146, DENND4B, MSX1, SRD5A1, CD164, PPIC, KIF20A, STK26, ACSL1, SLC6A8, SLC1A3, SOX11, FASN, CA12, IFITM3, IGF2R, ADAMTS5, IRS2, ASNS, KDELR3,
MKNK1, SLC39A6, AMDHD2, NAPA, MLF2, LGALS8, KRT16, COG5, RNMT, DHPS, COPB2, TNKS, TNC, TRIO, NXN, ELP1, DNAJB2, KLHL41, NUPR1, LMO4, CNPY3, COL4A5, B4GALT3, TMEM259, NCOR2,
DST, ARHGEF12, PI4KA, P2RX4, SHMT2, ITGB2, RTL8C, DROSHA, NES, LSS, ATF4, CUL7, ME1, SPRY1, SERPINB4, GALNT7, RERE, FAM3C, ARF1, EDEM3, C1QB, COG2, GZMA, GANAB, PRF1,
GNAS, F12, LRIG1, TMEM158, RTN2, MLPH, KLHDC10, TFF1, INPPL1, TTN, KCNN2, RAD23A, KLK11, ARFIP2, MPPED2, IL32, CHRNA1, RPL10, SPON2, RASA1, PBXIP1, REXO2, RXRA, HMG20B, TSKU,
ENO2, RALGDS, AKAP9, CD81, PMP22, UBL3, ENPP2, MLEC, TNNC2, AHCYL1, PSMD3, TPCN1, NIPBL, SNRNP70, KDM7A, IGFBP2, C1QA, PRUNE1, RHOBTB3, GABBR1, RBPJ, PDE4DIP, DUSP5, RABAC1, MAN2A1,
IER2, SEC24D, RAD23B, HOXB2, CD55, MUC5B, FKBP11, BNIP3, MYH3, TGFBI, HERPUD1, LGR5, KDELR2, HMGCS1, MAST2, SLC7A1, COPA, NNT, SLC25A11, TTC3, MAGEA6, FNDC3B, MAPKAPK2, CREG1, FCER1G,
RNH1, MYC, COL4A2, TGM2, LTF, PTP4A3, RRBP1, DNAJB9, SLC39A14, PYCR1, SLCO4A1, CBLB, SERPINH1, PLCB3, MAGED1, IL2RB, CLCN3, RHOA, ADGRL3, GPATCH8, NUCB1, KLHDC2, CXCL13, GSTA4, RBCK1,
FCER2, ACTC1, LRP10, P4HB, NNMT, GRIA2, GCLC, LRBA, NT5DC2, PGGHG, SOD2, EML3, FIS1, SCD, MEX3D, SETBP1, TLN1, EIF2AK1, CD14, MMP2, ACADVL, CTSB, FADS2, ZIC1, ALOX5AP,
MMP14, MICAL3, CDK5RAP3, GPR88, WBP2, CA11, PDHX, MACF1, SERPINB3, ACACA, MCOLN1, JUND, TMEM267, SNTB1, ANKRD36, KRT17, LRRC59, CD163, CDK19, LMAN1, SIDT2, SLC2A1, TRIB2, FMOD, SIAH2,
LONP1, DMPK, SSX1, CHST2, VPS72, ASS1, TLK2, FZD2, LIF, VEGFA, KDELR1, FBN2, GSAP, PHLDA2

Down-regulated or lower (245):
PEX11A, IFIT3, TIMM10, ID1, SP100, PLSCR1, DAXX, HSPD1, CLDN10, IFRD2, WDR43, PIGP, BMP6, ISG15, AHCY, GNG5, HAT1, ELF1, COX7B, TM4SF1, EMP2, TOMM34, IL1R1, NEBL, FGF13,
BRCA1, ACOT9, PPIF, RPP30, TFPI, LMO2, NFU1, IFI6, DCTPP1, IFT25, DDB2, PEG3, HERC5, KRT5, CRYZ, CNOT9, SLCO3A1, KIF5C, CDH1, PPP2R3C, MT1HL1, NGRN, COL14A1, UMOD, MRPS11,
BAMBI, PRPF4, MYH11, SHCBP1, NMI, ENY2, DKK1, MPO, ID3, HTRA1, NOLC1, CXCL14, ADGRG6, MT1E, IFIT1, ALCAM, PEBP1, NUP93, PLLP, COMMD8, LEFTY1, ID4, SCML1, SPARC, FGFR3,
COLEC11, ICAM2, GSTM3, HELLS, RNF128, ATP6V0B, SKAP2, FANCI, ALDOA, NUTF2, LSM5, ATF3, EAPP, PNO1, XPNPEP1, CLC, GNG11, MT1F, ATP8B1, TOB1, FAM13B, RELN, GTF2H5, CCNH, TFPI2,
BEX4, ADIRF, HSBP1, PSMA7, ARL6IP1, MTF2, RGS5, POLR2K, CD52, ERG, THBD, HBB, SLC35E3, DNAJB4, EIF5A, MARCKS, C7, FABP4, PRPS2, NET1, PRKD3, RPS26, CSTA, CYP4B1, NFIB,
CLEC11A, CBFB, CXADR, SMS, EFCAB11, PADI2, CRISP3, MMD, SCUBE2, PARM1, CDKN1A, RPA3, MAFB, MT1G, HMGA1, PDCD4, TEK, CCNE2, DKK3, MATN2, RAP1B, ATP6V1H, FKBP5, MT2A, IFI27,
ROBO1, UCHL1, GRAMD1C, RAD54B, ACAT2, ANXA1, OLFM1, EPCAM, CFD, ARHGAP29, CKS2, SFPQ, COL10A1, NPY1R, RIPK2, DEFB1, S100P, TMT1A, TCEAL2, RPL26L1, NAAA, CBR3, PRKAR2B, RPS27L, FRZB,
PLN, NT5E, MGP, G0S2, SP110, PPP1R16B, ANXA3, STAR, PTGER2, MRPL18, SGK1, CDKN1B, FZD6, SNRPG, MT1H, TFDP1, FERMT1, SRPX, ATIC, AOX1, CLU, FAM171A1, UBR7, AREG, THBS1,
PAH, PELI1, CD93, SLIRP, CXCL12, NDE1, KCNJ16, PLK1, LYPD1, GLDC, MFAP3L, ADD3, ECM1, TXNDC9, PHLDA1, ACTA2, G3BP1, JPT1, PIP4K2C, DPEP1, TSPYL5, SNRPD3, UQCRB, CPE, LY75,
GPX2, F2RL1, CIAPIN1, PF4, VAMP8, MAL, ZNF423, BCAS2, ENPP1, TYRP1, HOMER1, ATRAID, PLPBP, FXYD2, PCSK1N, HSPA1A, SAT1, HSPH1, MYBL1, BEX1
